# PSIP1 (DataSet_02_99)

Organism: Homo sapiens
Source: KnockTF
Method: differential expression after knockdown or knockout of a transcription factor or cofactor; direction is not given

Most changed genes, in the source's order (500):
CPM, MUC12, RAB3C, LAMA2, TNFRSF1B, NPTX1, ST18, DNAH11, DCT, IQSEC2, HLA-DOA, NRG1, GNAO1, KLRD1, DOCK10, KCNAB1, CFP, CALN1, HTR3B, PPP1R16B, TRAF3IP3, IL2RB, PLCD4, RAB27B, RASGEF1C,
SLC13A4, IL12RB1, LAMC2, ANKRD30A, RPL21P28, CD300C, PDE8B, JAKMIP2, ACTN2, INPP4B, FLJ42393, HBA1, CHI3L1, GFAP, IFI44L, TMOD4, LSAMP, TNF, CARD11, KCNK7, SELE, CNTN1, GUCY2C, SLC1A3, PTGS1,
ATP1A3, FGD5, MYO7B, MIAT, ADORA1, IFI16, FGL2, RBMS3, MYBPH, UNC5B, LMX1B, ZNF462, CCBE1, CACHD1, PHF21B, ABCA6, RANBP3L, TDRD6, LRRK2, SAMD12, TMPRSS4, SPEF1, VXN, IGFBP5, CUBN,
PAK3, SFRP1, NPR3, KCNJ5-AS1, MCTP1, MYO1F, PTGER4, DNAH12, NCAM1, COL3A1, IYD, GLI1, RP1L1, PPP1R1A, TH, CXCL2, SYNPR, CXCL5, EML5, GP2, CHRDL2, SIPA1L2, EPSTI1, PRKCB, SNORA71A,
SORCS1, TBX18, FMOD, NIBAN3, CMKLR1, TRIM72, USH1C, CD101, EGR3, MGC16275, PSORS1C1, JAG2, FUT2, ITGB3, CD33, TLL2, ELOVL4, DNAH7, ANKRD53, RIC3, KCNH6, ARL14, B3GALT5, RTL5, EXD1,
PDGFRA, RAB25, HAP1, PRAM1, CLEC2L, LINC02145, CD52, H2AC15, TRIM7, COL14A1, CCDC116, CNGB1, KANK3, LILRA2, IFI27, RNASE13, SLC1A1, TFAP2A, KCNN3, SLCO2A1, SAMD11, PDCD1, ZNF534, LOC153910, SSTR1,
SBK2, PDX1, TIMD4, VAT1L, THSD7A, GFPT2, FAIM2, SH3RF3, MITF, HOXB7, GIP, CDH6, CD79A, ARHGAP23, OTOF, BTN1A1, FLNC, KLHDC7B, ANO4, SPTBN4, MEG3, RBM11, FAM27C, FHAD1, SPTBN5,
PRUNE2, PLCB2, PSG11, NRXN3, SEPTIN3, SNPH, ADAMTS17, ZFYVE28, SP6, KLRC2, CPA5, CLUL1, LILRB1, PHACTR1, CCRL2, PREX1, GATA5, GRIP2, LPO, ZNF518B, GCGR, LOC100132215, TPK1, TIMP4, MFSD2A,
SPACDR, CACNA1F, CLDN3, PLPPR3, EGFL7, MAP2, FAP, RASGRP3, PRSS22, S100A9, RGPD1, CDH10, COL12A1, VIPR1, GRIK4, LRTM2, MAP1A, B4GALNT2, LOC285629, DDX60L, IDUA, EFNB2, DNAJC5G, ADRA1D, CCN6,
OPRK1, CHST5, CNMD, PRR18, MAGEA9B, JUNB, COL6A2, H4C2, FXYD1, RASAL1, RAB9B, SLC26A9, CRISPLD1, RNF186, C14orf39, SOHLH1, C19orf33, TMEM190, METRNL, PLP1, RAC2, GARIN5B, CA11, PAG1, IL18R1,
NOVA1, LAMB3, PRKAR2B, SDK2, SIGLEC5, RND2, CNRIP1, MYCT1, TSHZ3, GJA3, ATP8A2, PRR5L, SLC24A4, SCN2B, SLC16A12, BCL6B, SGSM1, INSM2, SCUBE2, USH1G, IL27, LOC647323, FER1L5, ZNF793, RLN1,
EMB, FPR3, CFAP263, SLC12A3, JSRP1, ELN, SIDT1, RLBP1, SLIT1, SH3BP5, CHAD, MMP7, FXYD7, FAM131C, WT1, LNX1, MYB, RPL13AP20, CD274, KCNK6, SACK1C, ADCY4, ANGPT1, SLC45A2, SOX2,
SRPK3, CPEB1, CELA3B, C1QTNF1, RUNDC3A, AHRR, KRTAP3-1, ADAM8, PRSS30P, LRRIQ1, ZIC5, SRL, CDC42EP5, NOX1, ATP1A2, LAMB4, FGF9, ARHGDIB, ENOX1, WIPF3, CHAC1, ILDR1, TSLP, NPHS1, OLFML2B,
FUT9, SLC22A13, OR51B4, SCN5A, ELAVL3, CDSN, PCDHA9, RPSAP52, GRIP1, SCARNA16, SNCG, IPCEF1, FGFBP2, TMEM125, CTSO, TEKT5, SLC4A1, DOCK3, LMO2, PELI2, MATN1, STOX2, CC2D2B, FAM177B, CYS1,
CAPNS2, LOC93432, LCN2, COL6A4P1, KCNH2, PTPRN, TENT5B, DCST2, NCKAP5, SPINK4, SLC22A1, CIMIP6, FAM89A, WIPF1, DNAAF19, NUDT14, CALHM2, GPR61, CHRNA9, CD164L2, CNGA1, PCDHA12, NRSN1, MZB1, MPPED1,
CPA4, VGF, PLEK2, RNASEL, CCDC154, KLHL4, PKHD1L1, SLC7A10, C6orf141, CCDC136, SOX8, ZNF418, FSD1, LEF1, TMC4, TPPP3, RASSF6, TBXA2R, SLC45A4, CHRNA3, ULK2, ZFHX4, TRIM67, GRIA2, SAG,
TRPC6, PRDM5, FGF18, TC2N, DNAAF8, WDR88, SLC26A5, P2RY6, DOK7, ABCA13, MUC6, RTN4RL1, CCIN, FSD2, DMBT1, PRR19, SERPINB2, SFMBT2, ZNF630, MGC27382, TNFRSF13B, POU5F2, PRRG2, TMEM232, NOXA1,
KIAA0040, PSIP1, CAPN8, DEPP1, QPCT, MEIS3, EPHB3, NID2, SNHG9, TMEM121, TPBG, ELFN1, TSPOAP1, VNN3P, CFAP184, H2AC19, SLC22A16, CPLX1, BATF3, TNNT3, PPM1E, RAET1K, CACNA1D, PYY2, PPP1R1B,
FOXP3, CAMK2A, RPH3A, MAG, SYTL2, SVOPL, PRSS12, NHLH1, GALR2, PDGFA, LAYN, USP51, EGR1, SSPN, HEYL, ADAMTS1, SELL, SIGLEC14, OSBPL6, TULP2, PRKCG, KCNH3, GPR55, NGB, TRPV3,
CAMK2N2, ANOS1, RETREG1, HTR1D, LCA5L, CAMK2B, ATP4A, FABP6, STX19, UGT1A3, SOCS2, NCALD, COL5A1, GCM1, C8orf48, PMEPA1, FBXL22, EFHD1, SLCO1C1, NOSTRIN, PRR7, SMPD3, RHOV, TSSK3, NAV3
